# GGT7

Organism: Homo sapiens
Source: Harmonizome dataset LINCS L1000 CMAP CRISPR Knockout Consensus Signatures
Set type: gene perturbation
Association: gene-gene associations by differential expression of gene A following perturbation of gene B
Measurement: gene expression by L1000 assay

gamma-glutamyltransferase 7. This gene is a member of a gene family that encodes enzymes involved in both the metabolism of glutathione and in the transpeptidation of amino acids. Changes in the activity of gamma-glutamyltransferase may signal preneoplastic or toxic conditions in the liver or kidney. The protein encoded by this gene consists of a heavy and a light chain, and it can interact with CT120, a plasma membrane-associated protein that is possibly involved in lung carcinogenesis. [provided by RefSeq, Jul 2008] (NCBI Entrez Gene Database, 2686)

Increased expression (250):
PCNA, NNMT, TXNDC9, PCLAF, GNA11, MPO, CTSG, DEFB1, ELANE, MS4A3, TNFAIP8, LSM5, S100A8, FZD6, ALDH1A1, S100A9, FGFR1, TYMS, MGLL, CA2, SLPI, CITED2, TGM2, RBPMS, TOB1,
UPK1B, PHACTR2, RNASE3, YWHAB, AKR1C3, MNAT1, EIF5B, ZBTB16, MAN2A1, ACTN4, CLEC11A, PLTP, SF3A2, CD163, ZMAT3, ACSL1, HOXB2, HGF, MYB, ZNF512B, CD69, AKR1C2, C1QB, SDC2, C7,
TGFBR2, NOP56, MYH11, SFTPB, MFAP5, PITX1, CYP2B6, DYNLL1, CUX1, SMAD7, OSMR, CDS2, TMEM47, KIF14, SPRR1B, MELK, JAG1, TBL1XR1, SAP30, ALDH7A1, PMP22, AKR1C1, NHERF1, ADGRG6, VSIG4,
CSNK2A1, MLXIP, HOXC6, NME4, TPD52L1, DPP8, KRT6A, MTA1, SMC1A, GALNT14, SLIT2, AZU1, DEFA4, GRAMD2B, LAMA5, ETV5, CRIM1, ADGRL2, DSTN, S100A2, ZNF281, ASPH, SLC23A2, ZBTB1, CPA3,
PLK1, CYP4B1, ALOX5AP, MACF1, TCF4, GRHPR, TACC1, LIMCH1, SLC26A2, GCLM, TRIM22, IGLL1, DHCR24, EFEMP1, UBXN7, SFTPC, LRIG1, SCD, EHD2, MTERF3, ITGA3, PCDH9, SNRPB2, B3GNT2, IDH2,
SREBF1, NDUFV2, CRIP2, SORBS1, CDK2AP1, ME1, LTBP2, SFTPA2, MUC5B, CLIP3, TNC, FADS3, TRIM28, WWTR1, GNE, NSFL1C, DIXDC1, FNDC3B, LRRFIP1, C1RL, PLN, BGN, CUEDC1, EPS8L2, MFGE8,
LSM1, CLC, SLC38A6, KANK1, EPHX1, SNRPB, ACTN1, TGFBR3, DAPK1, SPRR3, MALL, COMMD8, CCL2, AQP5, CD9, NR2F2, ELP1, CA9, CTDSPL, PKD2, H2BC12, HP, FGG, FASTKD5, CMAHP,
DLG1, IL18, AK4, LPP, PFDN4, MZT2A, SCARA3, KMT2A, MYO5C, SNX5, GADD45B, MTUS1, DKK1, SPP1, TLCD3A, CFH, PKM, CYP1A2, SOAT1, YTHDC2, ENO2, PIAS3, PSMA2, GPATCH8, ACACA,
TPM2, TASP1, EGLN3, MTHFD1, LSM7, HOXB7, C1R, SPRR1A, ZFHX3, PRG2, DAAM1, HDAC9, TMOD3, ATRN, APIP, AKR1B10, TMCC1, GRB14, ABCA3, MICALL1, IRF4, ESF1, ALCAM, HEATR1, F13A1,
FOXD1, ZMYND8, FDXR, GBE1, ANP32E, MXRA7, EPB41L1, NASP, RNF24, HACD2, BCAT1, C1S, MS4A4A, KHSRP, FGFR3, PANK2, CDC50A, TOP2B, CP, ANKRD11, FGF9, TRIM44, RABEP2, MPZL2, TBC1D9B

Decreased expression (250):
STK10, EIF5A, ASS1, SCG5, CDH1, TRAPPC3, IFI27, CX3CR1, IFI6, NEBL, MLPH, KRT19, MDK, CPE, TFF1, DSP, TMEM176B, ACP3, MYBPC1, AZGP1, TSPAN8, SLC16A6, TMEM176A, NTRK2, DNAJC12,
SCUBE2, TXNIP, PACSIN2, PDIA3, DLK1, PTN, TUBB2B, IRS2, BASP1, TBC1D9, NVL, SNAI2, ROBO1, CLEC7A, CHST15, GREB1, TCTA, GPM6B, MSMB, IFIT1, ADD3, FRZB, UTP14A, NELL2, NID2,
FGR, SAT1, PEG10, RTN1, SORD, ANXA6, CLDN3, CD36, TMEM158, ZNF331, DCLK1, TKTL1, MXI1, NEFH, HEY1, PSAP, FMO1, SFRP4, CANT1, PCSK1, MCL1, ODC1, VNN1, CRABP1, FKBP11,
MYO1F, TOMM20, SIDT2, EDNRA, MAGED2, BPHL, SERPINI1, EPCAM, REEP1, ACP5, TBX3, S100P, PRPF4, TMEM255A, RAD23B, TDP2, PPBP, FGF13, CPVL, SARS1, SLC1A1, CTSK, PELI1, FXYD3, BIRC2,
E2F2, ATF3, WARS1, BEX1, PCCA, RNF167, XPNPEP1, GANAB, VNN2, SLC2A10, CLDN7, LRRN3, PAGE4, PDZRN3, IRF7, PARP12, SHTN1, TMSB15A, IFRD2, KLF10, PKIA, PDLIM3, CAPZB, IER5, PLA2G7,
CEP15, NAMPT, MYBL1, CRISPLD2, HMGN2, BMP7, SLC25A14, LEF1, NR4A1, ISG15, GSTM3, HPCAL1, CD83, VEGFA, NBR1, MFAP2, CUTA, UCHL3, PLXNC1, CLGN, GJA1, CREM, PALLD, FUS, SPATS2L,
LCP1, TAGLN2, KLK2, PCSK1N, CLDN4, SPON2, SH3GL2, AOC1, CSNK2B, TARP, TMEM268, VPS26A, PTPRN2, WLS, CNBP, KLK3, ADO, APOBEC3A, INSM1, PIP, IER2, AKR7A3, INHBA, TMC5, SHC1,
NPTX2, GMPR, CDH3, RHOC, RSAD2, MARCHF6, DCN, OGN, NR4A3, FTH1, FOXA1, COL11A1, MARCKS, RET, EFHD2, IFITM3, DNAJB6, USP18, OAS1, ZIC1, DDIT3, NCKAP1L, BIRC3, ATP6V1E1, ASAH1,
IFI16, LYPD3, THY1, NR4A2, MLF1, EGR3, SOX9, BSDC1, COLEC12, CRABP2, TNFRSF1B, NEAT1, HLA-DPA1, CXCL13, YARS1, LAPTM4A, ADH5, PFKM, HNRNPH2, RTN2, SNAP25, KYNU, C1orf115, GPC3, STMN2,
SERPINB6, AKR7A2, FST, SNHG32, CLCN3, APOLD1, NDN, AQP9, EIF3D, LINC00623, CDV3, DDIT4, JOSD1, ENO3, HAT1, SCO2, GDF15, FGL2, SPOCK2, MAP3K5, SERHL2, PICALM, ARF4, NANS, CHST2

Link: https://ncbi.nlm.nih.gov/gene/2686
